Organism: Homo sapiens
Source: Enrichr library LINCS L1000 Chem Pert
Set type: genes differentially expressed after treatment with a drug or compound
Resource: https://clue.io/

Up-regulated or higher (66):
AAK1, ADARB1, ALAD, ATP2B2, ATXN2L, BAIAP2, BAP1, BMP15, CARD8, CCL25, CCNA1, CCNA2, CCND2, CD44, CDKN2A, CFAP298, COPZ2, CPB2, CRKL, CST8, CXCL3, CYP51A1, DDX42, DGCR8, DHRS12,
DNAAF2, DNTTIP2, DR1, ECH1, EDA, EIF4B, FOSL2, FYN, GADD45A, GPX3, HFE, HIGD1B, HNRNPL, HTATSF1, IGHA1, KCNK10, KPNA6, KSR1, LETM1, LILRB3, MAP3K4, MPIG6B, NPAS1, PDS5A, PLSCR3,
PRNP, PRRC2C, PTPRO, RAB3GAP2, RAD50, SCYL3, ST8SIA3, STX1A, TAOK2, TCF3, TLCD3A, UBTD1, UTP14A, VCAM1, XK, ZNF91

Down-regulated or lower (102):
BCLAF1, EMX1, SLC25A16, CRYBB1, ERGIC3, DFFB, GNG5, CHRNA4, CDHR1, FBXO11, ARHGAP25, ASCC3, AIMP2, RPAP1, ACTN4, GNA11, DLGAP4, CRB1, APOF, DHRS7B, FRK, USP14, ASCL1, CRIM1, TRIB1,
ATP6V1D, KCND3, ANKRD12, TMEM258, DCK, POP4, GFRA3, EIF1AX, LINC00574, ALPL, CES1P1, PUS7L, UBE2J1, PIGB, CHD3, DAXX, CEP135, RAB27A, CALM3, PMM2, B4GALT3, COBLL1, B3GALT1, ATP2A3, ERLIN1,
MTCL1, DSP, TNFRSF21, HS3ST3A1, IL12A, CCL5, GLOD4, TMCO1, CASKIN2, BMAL1, EHMT1, FGFR1, CD63, JADE2, AKT3, MAP4K4, NOC2L, NRAS, METTL4, ADCK2, CROCCP3, ALDOB, B3GNT3, ARHGAP12, COIL,
DCAF6, CD81, POLD4, ATP9A, GABRR2, BTC, DNAJC4, NOX1, CACYBP, GPRASP3, ESS2, ARMH3, APBB2, COX7A2, ACVR1, EP300, BECN1, ARAP2, CLN3, LAMB4, BNC2, ELK4, AKT1, MAP2K4, DHDDS,
CAPN1, RNMT

Set: CPC014 A549 24H-r2146-10.0
